Set: STAC3
Species: Homo sapiens
Database: Harmonizome dataset LINCS L1000 CMAP CRISPR Knockout Consensus Signatures
Description: SH3 and cysteine rich domain 3. The protein encoded by this gene is a component of the excitation-contraction coupling machinery of muscles. This protein is a member of the Stac gene family and contains an N-terminal cysteine-rich domain and two SH3 domains. Mutations in this gene are a cause of Native American myopathy. [provided by RefSeq, Nov 2013] (NCBI Entrez Gene Database, 246329)
Link: https://ncbi.nlm.nih.gov/gene/246329
Set type: gene perturbation
Association: gene-gene associations by differential expression of gene A following perturbation of gene B
Measurement: gene expression by L1000 assay

Increased expression (250):
RPS4Y1, DNMT3A, GNAS, FABP4, IFIT1, HOPX, PROM1, IFI44L, ISG15, IFI6, SCGB2A2, SOX11, TYRP1, MX1, HERC5, LCP1, CYP4B1, PNMA2, BEX4, NRIP3, CXCL14, HBB, KDM5D, NPY1R, ARID4A,
NSG1, CRABP1, CRABP2, PEG10, TACSTD2, IFI44, GPM6B, ADH1B, PHACTR1, EIF1AY, DDX3Y, OAS1, ASPN, PUF60, CLDN3, S100A8, ARMCX1, ZIC1, PITX3, MEF2C, CELF2, PTN, SLPI, DLK1, IFI27,
AQP3, DACH1, ZBTB10, RSAD2, KRT23, BBOX1, PDLIM3, SRPX, MSLN, MUC16, SYNGR3, RET, UCHL1, KIF1A, FMO2, MAP9, LAMP3, POSTN, THBS1, DCLK1, ADGRL2, BCHE, RIGI, CST6, GUSBP3,
SCGB2A1, MLF1, CD200, ZSCAN18, PPFIBP1, FABP7, SCNN1A, CHP1, BCAT1, SPARC, FZD10, FOXG1, XAF1, PHLDA1, GGH, FXYD6, TNFAIP3, ELF5, CD9, TSPYL5, PCK1, SCUBE2, FAR2, LAPTM5, NETO2,
CXADR, HERC6, LY6E, GAD1, CLIC5, PCP4, EMP2, SORBS1, OAS3, ZNF264, TAC1, CCND2, KRT7, ATF3, MX2, IRF7, FCN1, IFITM1, ZNF91, ZNF329, PLP1, ZNF43, CDH1, PKIA, BPHL,
ELOVL2, TUBB2B, CYB5R2, LRRFIP1, RLN2, NEBL, LGALS13, WASL, PLK2, OAS2, SCNN1B, LRRC17, AZGP1, SIKE1, RFTN1, PRPF4, AGTR1, ZNF573, COG7, TMEM158, CHFR, BAMBI, ZNF44, NAMPT, SLC47A1,
ACTA2, AKIRIN1, PLAT, THBS2, MYH11, FGG, VIM, ARHGDIB, EMP1, PLN, PRKCB, SP100, CAPN3, PIP, LMO2, GMFG, ICAM2, CALML5, TMEFF1, SGCG, CD52, LRRC37A3, SPRY2, TREM1, SYT11,
TUBA1A, ARL6IP5, SNCA, DCHS1, NDRG4, USP9Y, SPIN1, LMO3, NR4A2, CRY1, GLDC, ZNF551, SOX10, PRKAR2B, SEMA6A, SUGCT, GTPBP2, NFIB, SEMA4C, PLLP, GUCY1A1, PECR, PLEKHB1, INAVA, ANGPT1,
KLF11, PCDH8, IFIT2, TRIM36, SFTPD, MAGT1, DUSP6, ANOS1, BARD1, PMEL, ATP1A2, IFIH1, NXPE3, HCRTR1, DCAF16, NANOG, DCT, THBD, KLHL23, AKR1D1, RGS1, EOGT, NPIPB3, NTAN1, RNF144A,
TXNDC9, CHRNA1, EDNRB, MGP, ZCCHC2, NKX2-1, HPGD, TOMM20, MMP8, LECT2, MBL2, DDX60, MPPED2, EYA2, TNFSF10, IFIT5, PCOLCE2, LRRC8B, ST3GAL6, CCL14, HEATR1, ARPC1B, BIRC2, GPX7, ALDH3A2

Decreased expression (248):
TM9SF3, MMP12, ALDH1A1, CD40, AKR1B10, IL1R1, CNOT4, AKR1C3, MYRF, CXCL9, REG1A, WNT5A, EPHB2, TGFBI, ZDHHC6, PALLD, MMP3, MAP7, TFF1, PLA2G2A, SULT1C2, IDO1, CEBPA, XIC, TPSAB1,
APOL1, GSTP1, ENPP2, MET, REG3A, LUC7L3, ID1, LGALS4, MAP3K5, EXOSC4, LYZ, SLC39A14, PLAU, IKZF1, AXL, PERP, STC1, KRT18, ADI1, SOCS1, TXNIP, TPD52L1, SORD, MMP1, VEGFC,
ITGA6, MT1G, GPX2, TMEM106C, HOXC6, DEFA6, C1QA, PHB1, DAB2, TGM2, SERPINE2, BLNK, PFKL, SLC16A1, GAA, CA12, DRC9, MYOF, GSTM3, CARMIL1, PPP3CA, NOTCH2, FOXF1, P3H2, NDRG1,
RALB, SLAMF8, COL5A2, IGFBP2, FSTL3, ALDH2, C1R, GBP2, NAT1, ANO10, TMEM176B, CDH17, CSGALNACT1, SLC38A1, HLA-DPA1, IL15, P2RY14, SERPINA1, APOL2, SPATA20, TBC1D2B, DSE, AGR2, MT1H, ADAMDEC1,
AOC1, GATA6, DEFA5, BICC1, COQ8A, H1-0, CXCL10, DKK1, ARNT2, NELL1, TBX3, ALDH18A1, MT1E, SLC25A1, CENPX, PITX1, PTGDS, SOX9, SLC7A5, CTSC, VWF, DUOX2, COXFA4L2, SELENOP, IL1R2,
CLCA1, CREB3L1, CXCL11, C1S, PLXNB2, TGFB1, GALNT10, COMT, SLC7A8, CCL17, CA2, CLDN15, SERPINB5, SLC3A2, ITPK1, REG1B, SPINK4, PTPN2, NHERF1, MRPS2, CHST2, CHN1, CD209, CAV2, HLA-DMB,
PRKCSH, SIRT3, C1QB, BASP1, MT1F, EHBP1, ALCAM, TGFBR2, SRC, ITGB4, COL4A2, MT1HL1, ADIPOR2, ADM, GFUS, WARS1, ELL2, ABHD4, PLEK2, COL7A1, TNS3, CDC37, AKR1C1, BAZ2A, OFD1,
COMP, IGFBP5, COL5A1, MDFIC, STK39, CLTB, ZBTB18, SLC1A5, FUCA1, TFF3, CRISPLD2, IGFBP6, HEPH, TRIM16, MRC2, AP1B1, CHPT1, ANXA13, TM4SF4, RAB40B, PI3, EHD2, SEMA3C, MT2A, PLD3,
FBLN1, ALDH3A1, RARRES1, SDC2, CAV1, TCN1, TWF1, HOXB6, PDGFC, IL15RA, PFKM, KIF2C, KRT6B, RXRA, AARS1, SPINT2, LHFPL2, EVL, KYNU, GBP1, CCR7, CYP3A5, AHI1, SLC22A5, CRLF1,
CHAC1, ADAMTS5, TM4SF20, CSTA, IRS1, JMJD6, CA9, NQO1, P4HB, PALM, PDCD4, ADAM12, DSG3, JCHAIN, HSPA8, MBOAT2, GJA1, CNTN1, MEN1, ASXL2, PHACTR2, PGD, CHN2
